CPC001 PC3 6H-skf 77434 hydrobromide-10.0
Homo sapiens, Enrichr library LINCS L1000 Chem Pert

Set type: genes differentially expressed after treatment with a drug or compound
Resource: https://clue.io/

Up-regulated or higher (44):
- ABCD3 (ATP binding cassette subfamily D member 3)
- ACOX1 (acyl-CoA oxidase 1)
- ADGRB1 (adhesion G protein-coupled receptor B1)
- ALPG (alkaline phosphatase, germ cell)
- APEH (acylaminoacyl-peptide hydrolase)
- APOE (apolipoprotein E)
- ARG2 (arginase 2)
- ARHGAP35 (Rho GTPase activating protein 35)
- ARL6IP1 (ARL6 interacting reticulophagy regulator 1)
- ATXN2L (ataxin 2 like)
- AURKA (aurora kinase A)
- BAHD1 (bromo adjacent homology domain containing 1)
- C6orf62 (chromosome 6 open reading frame 62)
- CDK13 (cyclin dependent kinase 13)
- CDK16 (cyclin dependent kinase 16)
- CEP135 (centrosomal protein 135)
- CHRD (chordin)
- ECEL1 (endothelin converting enzyme like 1)
- EFCAB11 (EF-hand calcium binding domain 11)
- EMC7 (ER membrane protein complex subunit 7)
- EPAS1 (endothelial PAS domain protein 1)
- EPS8 (EGFR pathway substrate 8, signaling adaptor)
- FN1 (fibronectin 1)
- GAR1 (GAR1 ribonucleoprotein)
- GPRASP3 (G protein-coupled receptor associated sorting protein family member 3)
- GZMK (granzyme K)
- IL17RC (interleukin 17 receptor C)
- KCNA2 (potassium voltage-gated channel subfamily A member 2)
- KIF18B (kinesin family member 18B)
- KLK13 (kallikrein related peptidase 13)
- KRIT1 (KRIT1 ankyrin repeat containing)
- MAP1LC3B (microtubule associated protein 1 light chain 3 beta)
- NPBWR2 (neuropeptides B and W receptor 2)
- NPR2 (natriuretic peptide receptor 2)
- PHKB (phosphorylase kinase regulatory subunit beta)
- PKLR (pyruvate kinase L/R)
- PLCB3 (phospholipase C beta 3)
- PTPRF (protein tyrosine phosphatase receptor type F)
- RARB (retinoic acid receptor beta)
- RASGRP2 (RAS guanyl releasing protein 2)
- RRP1B (ribosomal RNA processing 1B)
- SMYD3 (SET and MYND domain containing 3)
- TBC1D31 (TBC1 domain family member 31)
- TRAM2 (translocation associated membrane protein 2)

Down-regulated or lower (14):
C2orf68, ACOX3, TSPAN6, COL1A2, DDX4, ACOX2, CHRNA5, EFR3B, PHGDH, EIF2S2, COL4A3, CDH10, C2orf72, EPS8L2
